Organism: Homo sapiens
Source: CM4AI KOLF21J CRISPRi Gene Perturbation Atlas, Harmonizome

Up-regulated genes (220):
ABCA4 ABCD2 ACTR3B ADGRG1 AGBL4 AKAIN1 ALDH8A1 ALMS1 ALOX5AP ANKK1 ANKRD1 ANKRD18A ANKRD34A ARMC7 ASPDH ATF7IP2 B3GALT2 B3GNT6 BIN2 C3orf22 CABP7 CACNA1S CACNA2D1 CALHM1 CARNS1
CASQ1 CC2D2A CCDC166 CD274 CD69 CD80 CEP295NL CFAP184 CFAP97D2 CIMIP2B CLDN16 CLEC18A CMPK2 CNR1 CSF1R CSTA CTXND1 CTXND2 CXorf58 CXorf65 CYLC1 CYP8B1 DAW1 DCAF8L2 DLL1
DMTN DUOX2 DUOXA1 DYTN EEF1B2 EFCAB9 EIF4EBP3 EPOP ERICH6B EVPLL F2RL2 F2RL3 FAM120B FAM187B FAM240A FAM240C FAM3D FBXO6 FGD2 FMR1NB FRAS1 FSD2 FUS FZD1 GALNTL5
GALR1 GBP3 GBP4 GDNF GJB3 GNA15 GPR35 GPRC5A GRIA2 H1-8 HAL HLA-DQA1 HOPX HPSE2 IL12RB1 IL1R1 IL40 KCNC2 KCNK9 KIF27 KLK6 LAPTM5 LITAFD LMAN1L LMO1
LORICRIN LRRC61 LY6G6C LY6K LYVE1 LYZL4 MAGED4 MCM6 MDH2 MDP1 MED14 MGAM2 MIA MICAL3 MID1 MMP20 MMS22L MOV10L1 MPEG1 MRPL54 MS4A12 MS4A13 MS4A4E MS4A6E MSX1
MTMR6 MUC22 MYADML2 MYH7B NDP NEURL3 NHERF1 NLRP7 NT5DC4 NTRK1 NUP188 OC90 OLFM3 OR10AG1 OR1L8 OR5A2 OTOP3 PADI1 PCDHA8 PDE6B PDXP PDYN PHF6 PINLYP PITX1
PLBD2 PPEF2 PRLHR PRR18 PRSS53 PRXL2C PSG9 PTPN20 RASSF10 RBP4 RFT1 RGPD2 RGS9BP RHOJ RPAIN RPL13 RUNX1T1 RUNX3 S100A1 S100A5 SCN11A SEC14L6 SECISBP2 SFTPB SI
SIGLEC5 SIM1 SLC13A3 SLC26A9 SLC5A7 SLC6A17 SLC6A4 SMCO4 SMIM45 SPAM1 SPATA25 SPI1 SULT6B1 SYNGR4 TAS2R5 TAT TCF7L1 TDO2 TEX101 TGM4 TGM6 TMEM247 TMPRSS6 TRMT1 TRPM4
TSPAN1 TSPAN19 TTC24 TUBA4B TUBA8 UBE2T UNC13C UPK3A USP50 VKORC1L1 VWA5B2 XCL1 XKR3 YBX1 YIPF6 ZACN ZBED6 ZNF471 ZNF556 ZNF700

Silenced gene: ZNF106
